# MCF7 AT9283 100NM 24H

Organism: Homo sapiens
Source: Enrichr library Sciplex Drug Perturbation Signatures 2025
Set type: genes differentially expressed after treatment with a drug or compound
Resource: https://jaspar.elixir.no/

Up-regulated or higher (499):
YWHAG, ATP2C1, RPS17, RSL24D1, EIF4E, ERBB4, SUCO, RPS6, TAF12, PWWP2A, EEF1A2, MAPK6, MDGA2, SLC4A2, SYAP1, REV3L, DYNC1H1, RPL23, ASCC3, PPIG, SMG6, TTC6, RPS13, CTBP2, FZR1,
LTAP1, ST8SIA4, MTDH, ZCCHC24, VEZT, RPL10A, PHACTR2, MLPH, LPP, VTI1A, LMBR1, COX7A2, MEIS1, QARS1, RPS27, PABPC1, GATA3, SPG7, ABL1, PBLD, RACK1, MPRIP, SLTM, TRIO, HNRNPD,
RPLP1, FOXJ3, RPS5, THSD4, PLS1, BASP1, BTBD9, PDS5A, RHOA, RAB27A, RPL32, RPS8, RPL29, GDNF, XIAP, FAM168A, ADAMTS19, VTA1, BMP7, RPSA, FBXW7, DPYD, PIGU, HLA-E, MACC1,
COMMD10, RBM47, PDIA5, PUM1, GAPDH, RLF, ACIN1, CASK, KRT19, IER3, TRPM7, DCLK1, LRBA, PTPN2, EIF2S1, RPL7, FBXO28, SLC39A6, SUPT3H, EZH2, RNF115, RPL12, SNRPC, FAM217B, RPL18,
LARGE1, RBM33, CLTC, RPS3A, BMPR2, EIF3E, ATP13A2, YWHAZ, SLC25A21, FBXW4, IST1, PHF20, PRDX5, CLTA, RAB3D, RPS11, PEAK1, PFN1, NF1, UGP2, RPS18, RAB22A, FOSL1, VMP1, RPL35,
TAF3, CST3, MBD4, RAB10, EPCAM, SLC24A3, MGP, ATP5F1D, HECW2, YTHDF2, ASTN2, ELOVL2, TSC1, PACS2, UBE2R2, RNGTT, PRSS23, ZNF292, NONO, CD9, AGAP3, PIP5K1A, PHB1, COL4A5, FKBP4,
NCEH1, MBD5, RAD23B, CRCP, ACAP2, KIAA1217, LSR, YIPF6, RALGAPA2, RPL39, ATF7IP, AGO3, MDM2, RPLP0, UBE2E2, ATP5MC1, SERINC5, SYTL2, RPS9, PPM1H, APBB2, CELSR2, VPS72, TARS2, RRM2B,
EIF3A, GNGT1, RPL28, GFPT1, STARD10, RGS12, FMN1, NOP53, TPT1, RALY, TULP4, PPDPF, NOTCH1, POLR2A, SLC23A1, BRAF, COX7A2L, ATP6AP1, CDC42, HS3ST3A1, SLCO3A1, EPHA4, SHOC2, CNKSR3, VPS35L,
ROBO1, NCOA3, ARHGAP10, SH3BP5, PKN2, ANKS1B, YTHDF1, EEF2, NEK10, RPL36, KPNA4, IGSF1, HIBCH, DCAF5, MZT2A, NOS1AP, ASF1B, EEF1D, ASH1L, RPL7A, DENND2C, ATP1B3, STYX, TPP2, COBLL1,
FRS2, KCND3, ATRNL1, ARF4, LYPD3, COX6C, RABL6, UBAP1, GLCCI1, HBS1L, GTF2F2, FUT8, TOM1L2, TMED10, NR4A1, PPP2R5A, ACTG1, MAPKAP1, NLK, AP1G1, USP32, GULP1, TBCA, RPL13A, KDM4B,
NCAM2, GPATCH2L, CMYA5, FXYD3, SDCCAG8, TFF1, TUBB4B, GTF2I, PKP4, AURKA, MYOF, OLA1, CATSPER2, GNA12, NECTIN2, DDX41, PICALM, GRHL2, ZNF431, YWHAE, RPL11, SESN2, PRKAR2A, RPL8, RPS16,
CLEC16A, GDF15, SKP1, RREB1, FLNB, LRRC58, RPL31, KATNIP, UBE2M, TOB1, TSC22D1, IDH3A, NFX1, ST3GAL1, RPS10, PIGM, SP3, ZMYND8, HOMER1, ITPR2, NOL10, MRPL13, SUMF1, LLGL2, PTBP1,
DNAJB6, ASXL2, TSC22D2, CLDN7, ZNF785, PRKRIP1, CENPP, NPAS3, CHMP4B, NCKAP5, HSDL2, USP34, RBMS1, TAOK3, ZNF592, DDB2, UGDH, MAPK14, RPS3, PTBP3, WASHC5, ATXN1, RPS21, QSOX1, AP1M2,
CDH18, EIF4B, MON2, ZNRF3, PRKAR1A, CCT7, BCL7A, BABAM2, SNRNP70, RPL30, CCDC125, SLC25A5, CCNK, WWP2, DOCK8, DLG1, DPEP2, PRKD2, TOP1, ABCA12, B4GALT1, TMEM192, ADCY1, UBL4A, CCNI,
ENSA, SLC12A2, GPHN, JUP, LAMA5, COMT, CAPNS1, PRKAR1B, LARP4B, COX4I1, MRPL20, EVL, PCDHB16, CSRP1, RNF216, SYT1, DSTN, ACTN1, PHLDA3, TMEM131, CHCHD3, NFATC2, ZSWIM5, LURAP1L, GSK3B,
HEATR6, H3-3B, PTPRA, DNAH14, INO80D, PLEKHB2, TPM4, CLIC4, RPS19, NAA50, LOC112694756, ATP5MC2, PIGL, CNOT4, ATP1B1, SPIDR, RPL37A, APRT, SARS2, TMEM87A, ESPN, TBC1D9, FAF1, ADGRL1, ATP8B1,
BAZ2B, CCT3, LPIN1, PCSK1N, CXXC5, CUEDC1, DLG5, ZFP64, RDX, EPHA6, TUBA1B, RAB2A, SND1, CMBL, SLC20A2, KRT8, PHACTR4, WDFY3, MCC, SULF2, RPS14, YME1L1, RAP1B, RPS29, ACBD6,
RUNX1, PANK3, EEIG1, SPDEF, EID1, LMX1B, RBMX, OSBPL10, HSPA4, NUCB1, ZHX2, MINDY2, KAT6B, SGPP1, ATXN7L3B, MAZ, ANXA4, HIF1A, RNF130, LAMP1, AGAP1, WDPCP, RPS15, RPL5, RPL38,
GFRA1, PSMD4, ZFAND3, UBA52, ZNF236, RPL15, LRRFIP1, FAM222B, PSPC1, GNB1, PSD4, SNX8, HM13, RPS20, PPM1D, TMC4, UBE2D3, SIN3A, POLG2, HDLBP, ANKRD12, ADCY9, UBE2H, ESR1, ELAPOR1,
TAF7, ADNP, CTSD, RPS2, ELOF1, TRIP4, LRPAP1, CANX, APPBP2, RNASE3, CDPF1, FNBP4, CAPZB, SEPTIN9, EXOC4, LONRF2, BRD1, ZC2HC1A, PRLR, RPL23A, CCNG1, FOXA1, RABEP1, MAST4

Down-regulated or lower (498):
TOP2B, C2CD2, SHANK2, RAD51B, SLC30A5, ATAD2B, RASSF8, RNASE12, KTN1, TUFM, PRKAA1, ARSG, PBX3, RBM15, TTC28, KRT80, MLH3, GNAS, TENT2, SRRM2, SLC35E1, TTC39B, APP, ULK1, SNX6,
URI1, NAA15, FOXO3, SERINC1, PRRC2C, BPTF, PRAG1, BRWD1, CCDC57, TBL1X, FANCI, EIF2AK2, CYBA, WAC, N4BP2L2, RAB5A, PUS7, STAT1, SRRM1, SNRPA1, BRIP1, HSP90AA1, TXNDC12, AOPEP, TIMELESS,
SPTLC2, SFTPA2, SKIL, DTNA, ALCAM, CEP350, STAG2, CLDN3, QKI, CPT1A, ZNF804B, CREBBP, ERBB2, CBX5, ADIPOR2, MPZ, IFI6, ARHGAP21, CLSTN2, LMTK2, SCD, FOCAD, TTLL10, MYO5C, CMSS1,
REST, ASAP1, WASL, SEMA3C, GALNT6, MTHFD1, WWTR1, FANCA, GRN, MIS18BP1, TGFB2, DOCK5, LMNB1, GPRC5A, SMIM44, POGZ, MCM6, ERMP1, VCL, UVRAG, COX6A1, TFDP2, CACNA1C, FTH1, PRMT3,
TMBIM6, ZFHX3, IDE, POTEF, ARHGAP35, PRPF38B, CPA6, NFATC3, PCCB, NRCAM, RAD21, SPPL2A, PRKDC, PRRC2B, SPTSSB, EP300, PARD3, ASAP2, FTL, DIAPH1, PTTG1IP, EPS15, MYH14, DNAJC22, MYO9A,
DGKZ, UBE2K, PTPN4, MCM4, SCUBE2, VKORC1, STRN3, MLEC, ANKRD13C, ACSL3, UBE3A, KMT2A, SETD2, KNL1, UTRN, ADGRG6, MTA3, TJP1, PLCB4, NRDC, PBX1, NUDC, DHCR7, GNA14, SYNE2,
WWOX, CLSTN1, CDCA5, PHLDB2, LDLRAD4, ISG15, NUP98, RPL36AL, MAF1, PDIA6, MAP3K3, EXOC6B, TESK2, ADAR, STK24, MAP3K2, SMC6, KIF5B, GPR137C, BRCA1, ATOSA, CCND1, ANLN, MAGI3, FUS,
THOC1, HP1BP3, SMARCA2, ZNRF1, SCLT1, RASGRP1, CHD6, RTN4RL1, HNRNPK, ZER1, ETFA, TMPRSS4, GOLGB1, VDAC2, NUMA1, NECAB1, G2E3, WWC3, RANBP17, SMIM14, UPF2, PDZRN3, SEC31A, RAP1GDS1, ABCA3,
ANXA2, FGD4, PRPF3, AREG, ANK3, ZDHHC12, NRP1, ITGB4, ELP2, TBC1D16, GPC6, TMEM150C, SERPINA3, DAG1, ROCK2, TTF2, ATIC, GATAD2B, MMP16, SGCG, IPO11, CDK19, PCM1, RBL1, SACK1B,
TAGLN2, SCAF11, GARRE1, MLLT10, SPIRE1, SLC38A2, PREX1, SNX5, NUMB, NRG3, TMPO, RFWD3, CEP89, ADGRV1, EIF2AK1, KLHL24, SCARB1, SMARCA5, CCN5, SMC1A, RORA, XPO4, HOOK2, TMEM245, SDK1,
KDM5B, SETDB1, GSE1, TMED3, ATP1A4, SELENOS, ARMC9, DHDDS, JMJD1C, CHD4, HELLS, SUPT16H, CENPF, DHCR24, ACVR1, SLC1A5, EIF4G1, RPN1, ASPM, SQSTM1, TMED8, CLSPN, TECPR2, SLC39A1, TRIM28,
HNRNPUL1, EXT1, CDV3, GPATCH8, ZNF277, KMT2C, TPR, DAAM1, SOS1, DTNB, L2HGDH, COP1, SEMA4B, TBL1XR1, TRAM1, S100A10, PTGES2, ATP2B1, WDTC1, SRSF4, HUWE1, MAN2A1, MECOM, LY6E, KIF1B,
FOXN3, TMEM164, NT5C3A, TRPS1, PTPRJ, RAPGEF2, TRAPPC10, BRD3, DNMT1, NFIB, MGAT5, YES1, SNW1, P4HB, MAP3K1, NSD2, ZKSCAN1, GNAQ, FDPS, KCNK6, BBX, TANC2, PPM1G, NIBAN2, ZFR,
GREB1L, CCSER1, RRP36, SPTBN1, TAF15, RBL2, TMCC1, IFI27, HERC2, MTHFD1L, NSMCE2, NALF1, NFATC2IP, NSD3, SAMD4A, TRIM37, ERBIN, ZNF638, PAWR, ECE1, TLK2, RGS6, MAPK8IP3, KRCC1, PTPRK,
ENO1, CDC27, ZMYND11, FANCC, AGR2, ANKRD17, USP33, GINS1, AHNAK, CA4, EMP2, ABHD12, PRMT2, PTPRF, ARID4B, SIPA1L1, KDM3B, STK38, PRC1, HMCN1, BCAS3, NEDD4L, SKA2, SIL1, CHD8,
SNRNP200, ERBB3, ILF3, TUBD1, BFAR, ATP2A2, SBNO1, TOP2A, ACER3, MLLT3, MYO1B, KAZN, PGCKA1, REPS1, CTNND2, MDN1, MPHOSPH10, CAMK1D, SHTN1, DIDO1, BAZ1B, RALGPS2, CAMTA1, TPX2, GLG1,
IGFBP5, ESRP1, MBOAT7, IQGAP1, FLNA, MAP3K20, PDE8A, FCHSD2, TUG1, CSDE1, FANCM, SEC62, DSCAM, HECTD1, WDHD1, SCAMP2, RTN3, CACNG4, USP25, ELOVL6, SLC44A2, KPNB1, ARID1A, PTBP2, PPIB,
HIPK1, ANKRD27, RNF149, KDM6A, PCED1B, POLK, PARD6B, NEBL, NHSL1, ANKRD28, MYO1E, TP53, ARPC2, DCDC2, NCOA2, DSPP, ASXL1, NHP2, MALRD1, LGALS3BP, ATP9A, VPS13B, HIVEP3, ANP32B, SERINC3,
KDM2B, PPP3CA, COG8, FOXP1, PPP6R3, THRB, FHIT, IGF1R, TMEM64, ATXN2, MCM7, PMEPA1, ARL15, TGOLN2, EEF2K, TLE1, MUSK, CLASP1, TNRC18, ATAD2, AKAP9, SLC38A1, DHX40, ZNF652, MKI67,
HSPB1, TCF12, PACS1, CKAP5, LMAN2, LIMS1, MECP2, FEM1C, NOXA1, INSR, RERE, BCAS1, H2AX, UBL3, CHD1, NUCKS1, TOP6BL, CLIP1, FAU, CCDC47, RANBP9, ABHD2, SAE1
